Silenced gene: COPS9
Species: Homo sapiens
Database: CM4AI KOLF21J CRISPRi Gene Perturbation Atlas, Harmonizome

Up-regulated genes (218):
AACS, ABCA13, ABCC9, ADAM29, AGXT2, AKNAD1, ANGPTL3, ANXA3, ANXA8, APOL6, ARG1, ARGFX, ARHGAP20, ARHGEF25, ARMH3, ARPP19, ASCL5, ASIC4, ATF3, BCAT2, BDKRB1, BID, BMP3, BMP6, BOLL,
BTN3A2, C11orf96, C22orf31, C22orf42, C7orf33, CBX7, CBY2, CCDC187, CCDC27, CCNQ, CDC123, CDC42BPB, CDH22, CDKN2B, CEBPA, CFAP126, CFAP47, CFAP54, CHMP4B, CHRNA10, CLDN22, CLPTM1L, CNKSR3, COL15A1, COL19A1,
COL7A1, CSTL1, CTAGE4, CYP4B1, CYP4V2, DDX47, DNAJC5G, DRC1, DRD3, DTL, ERMN, EXOSC3, F8A1, FADS1, FAM171A1, FAM222A, FAM43B, FBXL15, FFAR4, FGF6, FOXD1, FOXN1, FTH1, FYB2, GCLM,
GDNF, GGPS1, GJA3, GLUD2, GLYAT, GLYATL2, GPAA1, GRM6, GSTT2B, H3-5, HCN4, HELLS, HNRNPR, HTRA4, IDI2, IER2, IFIT2, IFITM2, KCNA6, KCNIP1, KCNK4, KCNK7, KCNS2, KIF27, KIT,
KLHL41, KNOP1, KRT20, KRT3, LIPH, LMOD3, LOC124901449, LRRC8E, LY96, LYZ, MALSU1, MAP3K7, MARCHF2, MBOAT4, MCEE, MCTS2, MLLT10, MLYCD, MMP12, MNMIP1, MPHOSPH8, MPL, MREG, MRPL58, NDUFA12,
NES, NHERF4, NHLRC2, NIM1K, NMUR2, NPBWR1, NPEPPS, NRN1, NTRK2, NUTM2A, NWD1, NXF3, OAS2, OASL, OLIG3, OR2AG1, P2RY8, PARP3, PATE4, PAX9, PCDHGA7, PDE6A, PGAM4, PLAAT4, PLBD2,
PLEKHG7, PLN, PMP2, PNLIPRP2, POPDC2, PRF1, PRR13, PRSS57, PSMB3, PTGS1, PTMA, RAB36, RABEP2, RBMXL2, RERGL, RGN, RGS21, RHEX, RHOBTB3, RIDA, RIT1, RNF222, RNF39, RPL22, RPL35A,
SAMD5, SCN2B, SCRT2, SIK1, SLC25A23, SLC6A17, SLC6A7, SLC7A13, SLCO1A2, SPAG6, SPEM2, SPINT3, SSTR1, STARD6, STRN, TBCK, TFE3, TG, TIGD3, TLE5, TMEM215, TMEM276-ZFTRAF1, TMPRSS11B, TNFSF13, TNNI1,
TREM2, TRIM7, TRPT1, TSEN2, TSNAXIP1, TSSK4, UBA52, UCN, WEE2, WFDC10A, WFIKKN2, ZCWPW2, ZEB1, ZKSCAN3, ZNF37A, ZNF382, ZNF517, ZP1
